# STK235555

Organism: Homo sapiens
Source: Harmonizome dataset DeepCoverMOA Drug Mechanisms of Action
Set type: drug perturbation
Association: gene-small molecule associations by differential expression of gene following small molecule perturbation
Measurement: protein expression by mass spectrometry

High expression (99):
FRMPD3 RNF166 SAXO6 BHMT C2orf72 ACTBL2 PPIE IQCJ-SCHIP1 LARP6 IL13RA1 SPATA33 SUCO ATXN7L3B SAMD12 ZNF587B PHYH RGN COX16 ROS1 EIF1AX B3GNT2 LINS1 UPRT TIPE1 BAIAP2
MT2A RNF5 DENND5A CHRAC1 LIN7A LIPT2 MICB RAB5IF MKX AURKAIP1 HSP90AB3P ZNF740 DEDD2 PES1 RXRG NFKBIB SYTL3 TIMP2 CCAR2 SLC39A3 UBE2M SLC6A8 SIVA1 PCSK6 RGS12
C6orf136 SYNE3 CEP63 BSG RASSF8 TSC22D2 HTD2 KIZ MED28 BRSK2 HSD11B2 LSM11 RPUSD1 RAD52 RAD23B AGTRAP FDFT1 ACD TP73 BID ZMYM6 SLCO4A1 F3 FAIM SELENOI
MEAK7 CTSH LRRC28 ING3 ATG12 MYOM2 TRNP1 GNG5 CYP24A1 IFITM3 TFDP1 PARD6B DHDDS ABHD4 CKS1B HACD2 STC2 MRPL54 HYAL2 DNAH9 TEAD2 PRMT6 ERI1 BCDIN3D

Low expression (99):
DNAH12, MOSPD3, VAV1, CPEB2, HINT2, C6orf141, LYSMD3, COQ10B, CENPK, PPP1R3D, EVL, MARCHF7, LSM5, PAK5, TPM4, FBXL2, AP1S2, SLC37A1, PLEKHG1, NOS3, FZD7, PPFIA3, MED8, ZNF845, CSRNP2,
ZNF724, XTBD1, TRIM38, UXT, KPTN, SMIM12, MRC2, SMIM19, FSD1L, FTL, FURIN, TACSTD2, PLPP6, MRPL12, SIGIRR, ALPK3, TMCO4, MCRIP2, STK36, JPT1, ANKRD2, PDE9A, TNIP2, BBS1, NHP2,
RGP1, SPEG, SLC44A1, ADIRF, ABITRAM, RBL2, MSRB2, PPCDC, GUCD1, ABCA7, CLCN2, SPATA31D1, CASP9, MCPH1, AZGP1, HSH2D, SHFL, ONECUT3, SNAPIN, ANKH, TMEM9B, UBE2F, PCMTD1, TSPAN3, ATL1,
FRRS1, NFKBIL1, WIZ, TRMT2B, CENPL, HSP90AA4P, DNAJB2, CCDC170, POLE4, CRELD1, TMCC3, SLC38A12, ZMYND19, QTMAN, PTMA, PDZD11, DENND3, NAIF1, ZDHHC18, HINFP, BANF1, AGPAT2, DOLPP1, HHEX

Link: https://pubchem.ncbi.nlm.nih.gov/compound/684888
